Organism: Homo sapiens
Source: Harmonizome dataset CMAP Signatures of Differentially Expressed Genes for Small Molecules
Set type: small molecule perturbation
Association: gene-small molecule associations by differential expression of gene following small molecule perturbation
Measurement: gene expression by microarray

Increased expression (100):
- A1CF (APOBEC1 complementation factor)
- AGFG2 (ArfGAP with FG repeats 2)
- ALDH4A1 (aldehyde dehydrogenase 4 family member A1)
- ATP10A (ATPase phospholipid transporting 10A (putative))
- ATP6V0A1 (ATPase H+ transporting V0 subunit a1)
- AURKA (aurora kinase A)
- BLTP1 (bridge-like lipid transfer protein family member 1)
- BLVRA (biliverdin reductase A)
- BTG2 (BTG anti-proliferation factor 2)
- CCDC71 (coiled-coil domain containing 71)
- CCNT2 (cyclin T2)
- CCPG1 (cell cycle progression 1)
- CCSER2 (coiled-coil serine rich protein 2)
- CD247 (CD247 molecule)
- CDC14A (cell division cycle 14A)
- CEACAM4 (CEA cell adhesion molecule 4)
- CEP15 (centrosomal protein 15)
- CFAP69 (cilia and flagella associated protein 69)
- CFAP74 (cilia and flagella associated protein 74)
- CHRNA2 (cholinergic receptor nicotinic alpha 2 subunit)
- CNNM1 (cyclin and CBS domain divalent metal cation transport mediator 1)
- CNOT9 (CCR4-NOT transcription complex subunit 9)
- COQ7 (coenzyme Q7, hydroxylase)
- CTAGE9 (CTAGE family member 9)
- CTNNA1 (catenin alpha 1)
- CUL2 (cullin 2)
- DGKE (diacylglycerol kinase epsilon)
- DIP2C (DIP2 acetate--CoA ligase C (putative))
- DLG3 (discs large MAGUK scaffold protein 3)
- DNAJB4 (DnaJ heat shock protein family (Hsp40) member B4)
- DNASE2 (deoxyribonuclease 2, lysosomal)
- DNM3 (dynamin 3)
- DOK5 (docking protein 5)
- ENG (endoglin)
- FCGR2C (Fc gamma receptor IIc (gene/pseudogene))
- FGF12 (fibroblast growth factor 12)
- FRS2 (fibroblast growth factor receptor substrate 2)
- FUS (FUS DNA/RNA binding protein)
- GAD2 (glutamate decarboxylase 2)
- GALNT2 (polypeptide N-acetylgalactosaminyltransferase 2)
- GLYR1 (glyoxylate reductase 1 homolog)
- GNA11 (G protein subunit alpha 11)
- GP5 (glycoprotein V platelet)
- GRIN2A (glutamate ionotropic receptor NMDA type subunit 2A)
- HCFC1 (host cell factor C1)
- HCFC1R1 (host cell factor C1 regulator 1)
- HLA-DMA (major histocompatibility complex, class II, DM alpha)
- HLA-DMB (major histocompatibility complex, class II, DM beta)
- HOXA7 (homeobox A7)
- HRH4 (histamine receptor H4)
- HSPA2 (heat shock protein family A (Hsp70) member 2)
- IGKV3-20 (immunoglobulin kappa variable 3-20)
- IL3RA (interleukin 3 receptor subunit alpha)
- JAK3 (Janus kinase 3)
- KRIT1 (KRIT1 ankyrin repeat containing)
- LHFPL2 (LHFPL tetraspan subfamily member 2)
- LIMS2 (LIM zinc finger domain containing 2)
- LTBP1 (latent transforming growth factor beta binding protein 1)
- MAP4 (microtubule associated protein 4)
- MID2 (midline 2)
- N4BP2L2-IT2 (N4BPL2 intronic transcript 2)
- NDOR1 (NADPH dependent diflavin oxidoreductase 1)
- NKX3-1 (NK3 homeobox 1)
- NUDT18 (nudix hydrolase 18)
- PAIP2B (poly(A) binding protein interacting protein 2B)
- PAX2 (paired box 2)
- PBXIP1 (PBX homeobox interacting protein 1)
- PGBD5 (piggyBac transposable element derived 5)
- PHACTR1 (phosphatase and actin regulator 1)
- PHC1 (polyhomeotic homolog 1)
- POFUT1 (protein O-fucosyltransferase 1)
- PPP5C (protein phosphatase 5 catalytic subunit)
- PTAFR (platelet activating factor receptor)
- PVR (PVR cell adhesion molecule)
- RB1 (RB transcriptional corepressor 1)
- RIPK4 (receptor interacting serine/threonine kinase 4)
- RIPOR1 (RHO family interacting cell polarization regulator 1)
- RPL10L (ribosomal protein L10 like)
- RRH (retinal pigment epithelium-derived rhodopsin homolog)
- SENP6 (SUMO specific peptidase 6)
- SGPL1 (sphingosine-1-phosphate lyase 1)
- SH3BP2 (SH3 domain binding protein 2)
- SIGLEC9 (sialic acid binding Ig like lectin 9)
- SKIL (SKI like proto-oncogene)
- SKP2 (S-phase kinase associated protein 2)
- SLC23A2 (solute carrier family 23 member 2)
- SNAI1 (snail family transcriptional repressor 1)
- SRR (serine racemase)
- SSX3 (SSX family member 3)
- STS (steroid sulfatase)
- TCF7L2 (transcription factor 7 like 2)
- TENT5C (terminal nucleotidyltransferase 5C)
- TMCC1 (transmembrane and coiled-coil domain family 1)
- TP63 (tumor protein p63)
- TRIM3 (tripartite motif containing 3)
- TTC22 (tetratricopeptide repeat domain 22)
- VAMP2 (vesicle associated membrane protein 2)
- ZBTB20 (zinc finger and BTB domain containing 20)
- ZNF235 (zinc finger protein 235)
- ZNF3 (zinc finger protein 3)

Decreased expression (96):
- A4GALT (alpha 1,4-galactosyltransferase (P1PK blood group))
- ABCA7 (ATP binding cassette subfamily A member 7)
- ADAM2 (ADAM metallopeptidase domain 2)
- ANXA3 (annexin A3)
- ARHGEF26 (Rho guanine nucleotide exchange factor 26)
- BTBD7 (BTB domain containing 7)
- CA11 (carbonic anhydrase 11 (inactive))
- CAMKMT (calmodulin-lysine N-methyltransferase)
- CCT6B (chaperonin containing TCP1 subunit 6B)
- CD79B (CD79b molecule)
- CDA (cytidine deaminase)
- CDHR2 (cadherin related family member 2)
- CDKL3 (cyclin dependent kinase like 3)
- CDON (cell adhesion associated, oncogene regulated)
- CELP (carboxyl ester lipase pseudogene)
- CLCF1 (cardiotrophin like cytokine factor 1)
- COL19A1 (collagen type XIX alpha 1 chain)
- CRABP2 (cellular retinoic acid binding protein 2)
- CROT (carnitine O-octanoyltransferase)
- CST1 (cystatin SN)
- DSPP (dentin sialophosphoprotein)
- DTX4 (deltex E3 ubiquitin ligase 4)
- ERN2 (endoplasmic reticulum to nucleus signaling 2)
- FAM120C (family with sequence similarity 120 member C)
- FAM131A (family with sequence similarity 131 member A)
- FBXW4P1 (F-box and WD repeat domain containing 4 pseudogene 1)
- FLT4 (fms related receptor tyrosine kinase 4)
- GABRA2 (gamma-aminobutyric acid type A receptor subunit alpha2)
- GAREM1 (GRB2 associated regulator of MAPK1 subtype 1)
- GJA1 (gap junction protein alpha 1)
- GMEB1 (glucocorticoid modulatory element binding protein 1)
- GUCY1B2 (guanylate cyclase 1 soluble subunit beta 2 (pseudogene))
- HAMP (hepcidin antimicrobial peptide)
- HOXB9 (homeobox B9)
- HPR (haptoglobin-related protein)
- IGFBP4 (insulin like growth factor binding protein 4)
- KHDRBS2 (KH RNA binding domain containing, signal transduction associated 2)
- KLF2 (KLF transcription factor 2)
- KPNA5 (karyopherin subunit alpha 5)
- KRT20 (keratin 20)
- LATS1 (large tumor suppressor kinase 1)
- LAX1 (lymphocyte transmembrane adaptor 1)
- LHFPL6 (LHFPL tetraspan subfamily member 6)
- LIME1 (Lck interacting transmembrane adaptor 1)
- LINC02249 (long independently transcribed non-coding RNA 2249)
- LOC257152
- MACF1 (microtubule actin crosslinking factor 1)
- MAP3K20 (mitogen-activated protein kinase kinase kinase 20)
- ME3 (malic enzyme 3)
- MRAS (muscle RAS oncogene homolog)
- MREG (melanoregulin)
- MRNIP (MRN complex interacting protein)
- MYBPH (myosin binding protein H)
- NDE1 (nudE neurodevelopment protein 1)
- NPFFR1 (neuropeptide FF receptor 1)
- OPRPN (opiorphin prepropeptide)
- P4HA2 (prolyl 4-hydroxylase subunit alpha 2)
- PBOV1 (prostate and breast cancer overexpressed 1)
- PCDH12 (protocadherin 12)
- PCK1 (phosphoenolpyruvate carboxykinase 1)
- PDE6C (phosphodiesterase 6C)
- PGGT1B (protein geranylgeranyltransferase type I subunit beta)
- PKD1L1-AS1 (PKD1L1 antisense RNA 1)
- PKIG (cAMP-dependent protein kinase inhibitor gamma)
- PLAT (plasminogen activator, tissue type)
- PLCB3 (phospholipase C beta 3)
- PLCD1 (phospholipase C delta 1)
- PRSS21 (serine protease 21)
- RAB13 (RAB13, member RAS oncogene family)
- RANBP17 (RAN binding protein 17)
- RIN2 (Ras and Rab interactor 2)
- RNASEL (ribonuclease L)
- SLC16A4 (solute carrier family 16 member 4)
- SLC2A6 (solute carrier family 2 member 6)
- SLC9A2 (solute carrier family 9 member A2)
- SMR3A (submaxillary gland androgen regulated protein 3A)
- SOX12 (SRY-box transcription factor 12)
- SPA17 (sperm autoantigenic protein 17)
- SPATA1 (spermatogenesis associated 1)
- SPEF1 (sperm flagellar and cilia associated 1)
- SPRR2B (small proline rich protein 2B)
- SPTLC3 (serine palmitoyltransferase long chain base subunit 3)
- STEAP3 (STEAP3 metalloreductase)
- STX1A (syntaxin 1A)
- SV2A (synaptic vesicle glycoprotein 2A)
- SYNC (syncoilin, intermediate filament protein)
- TESPA1 (thymocyte expressed, positive selection associated 1)
- TMC5 (transmembrane channel like 5)
- TNFRSF14 (TNF receptor superfamily member 14)
- TNNT1 (troponin T1, slow skeletal type)
- TRIM45 (tripartite motif containing 45)
- TRMT9B (tRNA methyltransferase 9B (putative))
- TUFT1 (tuftelin 1)
- ZFHX3 (zinc finger homeobox 3)
- ZNF480 (zinc finger protein 480)
- ZNF749 (zinc finger protein 749)

Set: pheneticillin-2542
